Organism: Homo sapiens
Source: Enrichr library L1000 Kinase and GPCR Perturbations
Set type: genes differentially expressed after knockdown, knockout, mutation or overexpression of the named gene
Resource: https://clue.io/

Up-regulated or higher (300):
ABCC9, ABL1, ACTA1, ADAMTS6, AFDN, AHSA1, ANKRD12, ANXA10, ANXA2P1, APAF1, APBA1, APIP, ARHGDIG, ARID3B, ATP8B3, ATXN3, BAG6, BAIAP3, BCL2L11, BCL2L13, BLTP3B, BRINP2, BRME1, BRSK2, BTBD2,
BTN2A2, C1QL1, C5AR2, CACNA2D1, CBX8, CCDC28A, CCDC90B, CCT8L2, CD22, CDH15, CDH9, CEACAM3, CEP164, CEP41, CEP83, CFAP410, CGRRF1, CHRM2, CHRM4, CHRND, CLCN4, CLSPN, CNKSR2, CNNM1, CNTN2,
CNTRL, CST8, CTAGE9, CXXC4, CYBB, CYTIP, DCSTAMP, DDR1, DDR1-DT, DENND6B, DGCR5, DKFZP434A062, DLEC1, DNAH9, DOCK6, DSN1, DTNB, EEF1AKMT2, EFNA2, ELL, EML2, EMP2, ENTPD7, ERC2, ERICH1,
EXT1, FAIM, FAM169A, FAM193B, FAM204A, FAM20B, FBXO9, FBXW4P1, FETUB, FEZF2, FOXE3, FST, FTCD, FUT3, FUT5, GATA3, GEMIN8, GJA3, GLE1, GOLGA8G, GON4L, GOT1, GPR31, GPR68, GPR75,
H1-4, H4C7, H6PD, HDAC3, HEATR6, HECA, HESX1, HEXB, HEY1, HIRIP3, HNF4A, HOXB5, HOXB8, HOXD9, HR, HSP90AA1, HUWE1, HYDIN, IGKC, IGKV1-5, IL36R, ILRUN, INHA, INPP5K, INTS1,
ITGA2, KCNH1, KCNH6, KCNK13, KCNQ2, KDM7A, KIR3DS1, KLF2, KLF4, KLF8, KMT2D, KRT12, KRT33B, KXD1, LCN1, LOC100130354, LOC100131532, LOC100170939, LRRC31, MAGEC3, MAGIX, MAML3, MAP1LC3B, MAP2K4, MAP7D3,
MAPK4, MARCHF3, MBL1P, MCHR1, MEAK7, MECP2, MFAP3L, MFSD6, MIP, MLLT1, MRPL19, MRPL41, MTAP, MTMR8, MTNR1B, MX1, MYBPC2, MYC, MYRIP, MYT1L, NEU3, NME8, NPFF, NRDE2, OBSCN,
OPN1SW, OR1E1, OR7A10, OR7C1, ORC3, OTOR, OVOL1, P2RX7, PAPPA2, PAX1, PAX8, PCDH1, PCDHA5, PCDHB1, PHLPP1, PIH1D1, PIP4K2C, PLA2G4C, PLXNA3, POM121L2, POM121L9P, POMC, PRB3, PRLH, PRND,
PROZ, PRR14, PSEN1, PSMD5, PSTPIP1, PTGER1, PTPN21, RAB27B, RAD23A, RALGDS, RALGPS1, RAP1GAP, RAPGEF3, RASAL2, REX1BD, RGS14, RIBC2, RIMS2, RIOX2, RPL23AP7, RPS6KA5, RSAD2, RSPH6A, RUBCN, S1PR5,
SARDH, SCARF1, SCIN, SEMA4A, SEMA7A, SENP6, SGMS1, SH3TC2, SIKE1, SIM2, SLC12A3, SLC14A2, SLC22A14, SLC24A1, SLC26A1, SLC38A7, SLC4A5, SLC68A1, SLC6A7, SLC9A1, SLC9A7, SLFN12, SMAP1, SNRK, SOS2,
SOX14, SPART, SRF, SSTR3, STAM2, STK11, STOML1, SYT1, SYT12, TAAR2, TACR2, TAL1, TAS2R14, TAS2R7, TASL, TBC1D30, TBC1D8, TBX19, TDRD12, TEX28, THPO, TKFC, TMEM39B, TNFAIP1, TNFRSF4,
TP53I11, TRAF3IP2, TRAF6, TRAPPC9, TRPA1, TRPC2, TRPM3, TTLL5, TUBGCP4, UBXN6, UPK2, VAC14, VPS35L, WIZ, WNT1, XIAP, XYLB, ZBTB7C, ZFR2, ZMYND11, ZNF280B, ZNF556, ZNF767P, ZNF771, ZNF839

Down-regulated or lower (300):
JADE2 CEACAM21 ADPGK AGPAT5 FGD1 MIPEP RPL39 LIPA POLR2C PIGC DCTN6 THOC5 SPTLC1 PROS1 FASTKD2 GLRX3 CD79A SERINC1 ERP44 COPS6 IL11RA PPP3CB COPS8 ETV3 IFNA10
ICMT DALRD3 C13ORF41 APC2 TMEM209 SLC38A1 EDRF1 PKM RORB PHTF1 CRYGC DNA2 KCNQ4 RPSA HMGCS1 LOC254896 KIDINS220 DNM1 PPP2R5A OR7A17 PPP2R2B LLPH LOC282997 BUB1 SNX4
ARCN1 USF2 MTIF2 RPL32 KMT5B MBD4 MRPS28 PFKM PAK2 TM2D1 AP5S1 DENND1A DOLPP1 TUBA4B DDOST BAG1 RPS23 RETSAT OR7E36P CCNC ENTPD2 C3 LOC100128640 CEMP1 PDE1C
KRT38 ERN2 UBA3 PMM1 CHRNA5 FOXRED2 DNASE1L1 CCNJL KCNG2 CES1P1 CXCR3 PDPR TMPRSS5 ASAP3 GET3 CREBZF GGA2 COX7A2L RPL9 AMIGO2 GABPB1 ASIC2 SEC23A PASK BABAM1
RPL7A MBNL1 RUSF1 TMEM97 MED4 ADSL USP13 ARMCX5 ADRA2C SIDT2 PUM3 COX10 GNAS ARFRP1 GDE1 ADAM10 PLEKHH3 MYH10 SLC25A23 CPLX2 RAD51 RPS2 XPNPEP3 ATP2B3 RPS10
COASY RTCB LEPR TBCB SDCBP PAFAH1B2 SLC30A5 TTC1 SCGB2A1 LRRC37BP1 ABRAXAS2 CBARP TYW2 SCT PGK1 NUFIP1 GAS2L1 RAB1A GABRR1 TUBA8 ATP10B ZFPL1 PRKACG NELFB MAP1LC3C
LOC729799 ZBTB32 PLLP AKAP6 FOLR2 WRNIP1 PSAT1 AKAP8L CCN1 GTF3C2 CDC123 CPA2 FXN SLC35F6 STX2 NUP205 FAM66D STUB1 ASH2L LSAMP TMPO NDUFAF5 KCNC2 PAX9 B2M
RPS24 ZNF428 PARVB PHF10 RCC1L TM9SF4 C1orf174 B4GALT6 CCDC134 SENP2 ARAP1 GTPBP4 ADAM17 NDC1 NDUFB3 LEPROTL1 LOC100129361 ADAM5 EMSY ARL4D GIP ANAPC1 SEPHS1 POLR2K TNFRSF1A
APOE KRT37 ABCC2 DCX BRCC3 RUVBL1 QTRT2 ACAT1 SOX1 CFAP44 SEZ6L2 CCDC40 TOP3A CDK2 DESI2 RPL30 IFT56 DVL1 TMEM109 KCNA4 TSNAX TARBP2 POLG2 RPS18 TPMT
SPIN1 TM9SF3 PLEC TYRO3 ANKZF1 LINC00328 GAS2 ADAM8 KIF1A DUS2 PANX1 STAT4 TYR MYH15 CPS1-IT1 ACTG1 DDX1 MYBPC3 MID1IP1 FCF1 OPCML EXOC6B SEM1 ATF2 L1CAM
FEV SIRPB1 ZNF287 NDUFA9 RGS3 SELENOF MNMIP1 F12 ADAR NAA16 WDR12 PRIM1 NR2F6 ASIP CDK13 INO80B CCNT2 CHAT PRORP PRSS2 FOXJ2 RFTN1 UQCC1 SLC39A8 USP16
NSL1 RFK TMEM164 TUBA4A HIVEP1 RPL23A NIPSNAP1 RPL41 NPPB RAB6A ZNF197 DDX23 NUP160 LMTK2 RPL36A CACYBP STMN2 LRRC20 GPX7 EEF1A1 F10 SDF4 DPH2 GPR25 SNRPC

Gene list: GRPR knockdown 96h A375
